Organism: Homo sapiens
Source: Harmonizome dataset LINCS L1000 CMAP Chemical Perturbation Consensus Signatures
Set type: small molecule perturbation
Association: gene-small molecule associations by differential expression of gene following small molecule perturbation
Measurement: gene expression by L1000 assay

Increased expression (267):
MTG1 HYI SMPD2 ZNF785 IFI35 BCL7C RHBDD3 ERAL1 TMEM161A FBXL15 FAM3A TSSC4 NUDT18 AKR7A3 TEX264 AMH MAPK3 DRG2 NOC4L REX1BD NAA10 GMPPA SIL1 ABHD14A H1-5
SLC12A4 MAN1B1 ASPSCR1 COQ4 ZBTB24 PTDSS2 S1PR2 TAFAZZIN WDR25 BIN3 MZT2A CHPF SF3A2 RUNX1 TMEM222 WDR13 SCN1B CIB2 ARPC4 ACOT8 DPM2 HBQ1 YJU2 MED16 RHOC
HACL2 SAP30BP ERI3 GSDMD H2AC18 BRD9 SOCS2 SGF29 NDUFA9 HDHD3 SCNN1D NT5M MRPL28 TYMP UROS P3H4 CLN6 APOBEC1 NOS2 PRMT7 NUCB1 CDK16 MRPL52 ZMAT5 ISG20
MCMBP TMEM115 LINC01587 NUP93 GP9 ZNF771 ZMAT4 POLR3C SORBS3 MRM3 LFNG FLAD1 VSX1 TRAF2 KLHDC4 MNMIP1 RNF25 HAUS7 MAZ SURF2 FBXW4 LHX5 CABP5 H1-3 MCUR1
ZBTB17 NHLH1 NTN1 ANPEP ATP13A1 CHRNB2 HSPBP1 DECR2 SLC35H1 SLC1A7 H2AC14 NFE2 SPTBN4 ACADL SLC68A1 KCNK12 RALY INO80B LAGE3 XAB2 LMF2 ZNF358 PRICKLE3 BCAP31 GFER
VILL GPX4 RFXANK ATP2B3 ICAM2 FSD1 ATOX1 ZNF593 TECR MGMT FSCN2 H2AC13 SCAND1 ABHD17A MYG1 IP6K1 B4GALT7 ELN USP11 CLTB APEX2 COL2A1 VAMP5 SLC12A7 MATN4
PIGQ ENDOG PRR5 SPPL2B HSF4 MEGF6 HPS1 GRIN1 HCFC1R1 CARM1 PALM KXD1 SCAMP4 SZRD1 FKBP8 REXO4 SLC29A3 GLB1 REEP4 ARHGAP4 ABHD2 MLST8 FBXO2 SGTA ASIP
MAPK4 CENPO RAPGEFL1 SFXN3 TRIM15 FBRS BRMS1 FZD2 ALPI H2BC14 NBAS KLHL25 BMP2 MXD4 MAP3K20 TIMP2 PARP12 IL32 NENF DNAJB2 PCIF1 KRT84 RRP7A H2BC3 GPD1
CXCR1 NAT1 GOLT1B CDHR5 WDR18 SULT1C2 SCNM1 TTC38 ARFGAP2 EXOC3 SHH GPS1 CIRBP FZR1 TRMT2A TBL3 RASSF1 ZNF821 LYL1 APBA3 PF4 MAPK8IP2 SLC16A8 AURKAIP1 SLC14A2
GBA1LP NSMF FARS2 VPS4A PAX3 PIGL SPOUT1 ICAM5 ADGRG3 R3HCC1 POLRMT BATF3 OR1G1 ABCB8 MMP17 LPCAT1 PPP2R1A CLCN7 LINC01565 DNPEP CRYBB3 HNF4G GSS TLE6 WRAP53
NKAIN1 KIF22 NNAT THAP7 HBB ABCA2 PCGF1 LMX1B ZNF408 TMEM140 PDZK1 GPR173 DERL2 BMP6 PLVAP MYH7B TM4SF5

Decreased expression (252):
TJP1, TUT4, HIPK1, YES1, TARS1, ANKS1A, KIF5B, RAD21, RAP1A, TCERG1, WASHC5, ROCK1, KTN1, RAB6A, ATP10D, ATRN, ANKS1B, EIF4H, RC3H2, RRAGA, GPR183, MATR3, BNIP2, NAA15, TEX2,
PJA2, SEC23B, RANBP9, RPS6KB1, DHX15, ACTR2, SYPL1, SEC14L1, CCT2, COPB1, GTF2A2, RHOT1, SDHD, SMC3, WDR26, PEG3, DMXL2, YWHAQ, NDUFB4, MTMR4, CDC50A, MBTPS1, FH, RNF114, RCOR1,
DDX46, UBXN4, PRCP, ATM, DDX3X, KIF14, MYCBP2, SMC4, MELK, ADAM9, MAP2K1, DOCK10, PSMD12, MAPK1IP1L, PPP2CA, HPS5, RBM47, TOB1, GRHL2, SMCHD1, TPP2, KANK2, ARHGAP29, COX6C, MBD4,
POLR2K, DYNC1I2, PHKB, CD46, PAPSS1, SNAPC3, CAPRIN1, NPEPPS, CBX1, SERBP1, TCF12, UTP3, CDC5L, MCFD2, AKAP11, API5, BAHD1, EIF3M, RAB3GAP1, PRPF38B, EMC2, PTPN11, SF3B1, CAPN7, YBX1,
LIG4, RPE, SNX1, B2M, HADHB, OSBPL11, IMMT, CD101, RPAP2, LTN1, DLG1, KIDINS220, NEK7, ABCA1, ZNF227, TFDP1, AKTIP, LRRC59, RAB1A, ATP1B1, PPIA, RPN2, PPP1R12A, AP3B1, STRAP,
SLC35E2B, COPS2, NPTN, ATP6V1C1, ZFR, MTREX, ATP6V1A, SQLE, PTPN22, TAF2, RUBCNL, BTN2A1, CLIC4, ZZZ3, SRP9, MYO5A, C11orf58, LUC7L2, ATAD2, BICD2, SMC2, ARMC1, NUP153, RAB2A, MEX3C,
USP24, OXSR1, SH2B3, BUB1B, CSNK1G1, P2RY10, SLBP, RFC1, RALBP1, PTPRC, DHX9, ARHGEF6, CSDE1, SERINC1, COPB2, RGP1, CTLA4, UBR5, DEPTOR, GMNN, PICALM, ABCC10, METAP2, WASF3, BACE1,
HNRNPR, UPF3A, ERBIN, SRSF4, SMAD5, DERL1, SCFD1, LRRC8D, CMTM6, TMED7, ADSS2, WDR82, IPO5, MAOA, KMT5B, MFN1, SLCO2B1, RSRC2, ANKRD17, SELENOF, CLDND1, MARCHF7, PCNP, GFPT1, IVNS1ABP,
GIMAP6, ARPC5, TMEM248, CPM, EHF, SRRM1, UBE2G1, HSD17B4, SPDL1, MCM2, SNX27, AUH, SDHB, UBXN2B, HELZ, PCDH17, PURA, DEK, RIOX2, ADNP, EXD2, ESRP1, CTNNAL1, CEP76, PODXL,
TMED5, EREG, CPOX, DHFR, SCAF8, RHOA, GNAS, TESMIN, EED, SMARCA2, MORF4L1, PTP4A1, SLC20A2, IPO7, LDHC, RAD23B, RAB5A, PPP4R3A, EHD3, SRSF11, LRRC1, ADCY7, TSPYL5, MAPRE1, NCAPG2,
SKIC3, LINC00115

Gene list: BRD-K38929751
